LJP005 MCF10A 3H-neratinib-3.33
Homo sapiens, Enrichr library LINCS L1000 Chem Pert

Set type: genes differentially expressed after treatment with a drug or compound
Resource: https://clue.io/

Up-regulated or higher (48):
- ADH1B (alcohol dehydrogenase 1B (class I), beta polypeptide)
- AKR1C1 (aldo-keto reductase family 1 member C1)
- AKR1C2 (aldo-keto reductase family 1 member C2)
- BLNK (B cell linker)
- C1S (complement C1s)
- CA12 (carbonic anhydrase 12)
- CAV1 (caveolin 1)
- CLU (clusterin)
- CYP4B1 (cytochrome P450 family 4 subfamily B member 1)
- CYP51A1 (cytochrome P450 family 51 subfamily A member 1)
- DDIT4 (DNA damage inducible transcript 4)
- EFEMP1 (EGF-like fibulin extracellular matrix protein 1)
- ERAP2 (endoplasmic reticulum aminopeptidase 2)
- FGFR4 (fibroblast growth factor receptor 4)
- FZD7 (frizzled class receptor 7)
- GAS6 (growth arrest specific 6)
- GATA3 (GATA binding protein 3)
- GBP2 (guanylate binding protein 2)
- GPM6B (glycoprotein M6B)
- GPX3 (glutathione peroxidase 3)
- HMGCS1 (3-hydroxy-3-methylglutaryl-CoA synthase 1)
- ID3 (inhibitor of DNA binding 3)
- IGFBP2 (insulin like growth factor binding protein 2)
- IKZF1 (IKAROS family zinc finger 1)
- IL7R (interleukin 7 receptor)
- MAOA (monoamine oxidase A)
- MATN2 (matrilin 2)
- NAT1 (N-acetyltransferase 1)
- NEBL (nebulette)
- NUPR1 (nuclear protein 1, transcriptional regulator)
- OLFM1 (olfactomedin 1)
- OSBPL9 (oxysterol binding protein like 9)
- PAPSS2 (3'-phosphoadenosine 5'-phosphosulfate synthase 2)
- PEX11A (peroxisomal biogenesis factor 11 alpha)
- PHGDH (phosphoglycerate dehydrogenase)
- PLA2G2A (phospholipase A2 group IIA)
- PSAT1 (phosphoserine aminotransferase 1)
- RARRES1 (retinoic acid receptor responder 1)
- SERPINA3 (serpin family A member 3)
- SERPING1 (serpin family G member 1)
- TCF4 (transcription factor 4)
- TMT1A (thiol methyltransferase 1A)
- TNS1 (tensin 1)
- TNS3 (tensin 3)
- TPD52L1 (TPD52 like 1)
- TSC22D3 (TSC22 domain family member 3)
- TSPAN13 (tetraspanin 13)
- VAV3 (vav guanine nucleotide exchange factor 3)

Down-regulated or lower (54):
PDGFA, TGFA, SERPINB2, NOP56, PRSS3, STX1A, DUSP6, PLAUR, CDC25A, PHLDA2, CCL20, RRM2, RPIA, HBEGF, GNA15, IER3, ADORA2B, CTSH, MAFF, JAG1, BAG3, SOX9, TMC5, MYC, EGR1,
CCND1, SMURF2, SLC20A1, HSPA8, FOSL1, TM4SF1, SDC4, HMGA2, PHLDA1, DUSP7, SPRY4, HOXB2, JUNB, IGFBP7, ENC1, EPHA2, DCBLD2, EGR3, KRT23, CXCL8, ACTN1, F2RL1, EGR2, EIF4A1, BCL2A1,
SHB, GALNT6, HLA-DQB1, C2CD2
